Organism: Rattus norvegicus
Source: Enrichr library DrugMatrix
Set type: genes differentially expressed in rat or human cells and tissues after a compound
Resource: https://ntp.niehs.nih.gov/drugmatrix/

Up-regulated or higher (326):
Aadat Acaa2 Acadvl Acat1 Acta2 Acy1 Add3 Ahcy Aifm1 Ak2 Ak3 Akr1b1 Aldh6a1 Amfr Ankrd13c Anpep Araf Arhgap18 Aspa Atp1b1 Atp1b3 Atp5f1a Atp5f1d Atp5mc3 Atp5mf
Atp6v0b Atp6v0e2 Atp6v1f Atp6v1h Bach1 Bag1 Banf1 Bdh2 C10h5orf15 C5h1orf210 Calb1 Ccl6 Ccnt2 Ccs Cct2 Cd74 Cdkn1c Chchd3 Chmp5 Chordc1 Chpt1 Churc1 Ciao2a Cic Cisd1
Clcnka Cldn7 Clpx Clta Cnot8 Col4a5 Commd6 Cops6 Copz1 Cox7b Cp Cryab Cryz Csde1 Ctdsp1 Cth Ctsh Ctxn1 Cxcl12 Cyb5a Dars1 Ddx27 Defb1 Degs1 Dnaja2
Dpys Dus1l Echs1 Edf1 Egf Ehhadh Eif3h Emcn Eps8 Esd Etfb Etnk1 Ewsr1 Fam20c Farsb Fbxo22 Fbxo9 Fcho2 Fmo3 Fst Fth1 G0s2 G6pc1 G6pd Gabarap
Gadd45gip1 Gclc Gk Gldc Glod5 Glrx3 Glul Glyatl2 Grhpr Grpel1 Gsta3 Hacl1 Hadhb Hand1 Hao2 Hcfc1r1 Hdac6 Herpud1 Hibadh Higd2a Hipk1 Hk1 Hmgb1 Hnrnpk Hoga1
Hrg Hsd17b10 Hspa5 Hspa8 Hspe1 Ibsp Icam2 Id2 Id3 Idh3a Ilk Immt Ip6k1 Irf2bpl Isoc2b Jade1 Kcna2 Kdelr1 Kdelr2 Kgd4 Klf15 Klk1b3 Kmo Kmt5a Lamtor2
Larp4b Ldhb Lman1 LOC690109 Lrpap1 Lrpprc Lyz2 Mag Map2k5 Mcrip2 Mdh2 Mef2a Mgat3 Mgp Micos10 Mif Mpc1 Mpp1 Mrpl15 Mrpl41 Mrps14 Mrps28 Mrps35 Mtus1 Mtx2
Nap1l1 Napa Nat8f3 Ndfip1 Ndufa10l1 Ndufa5 Ndufb7 Ndufb8 Ndufs2 Ndufs6 Ndufs7 Ndufv2 Ninj1 Nisch Nlgn2 Nme2 Nnt Nop10 Nptxr Nr2f2 Nsdhl Nudt4 Nupr1 Pabir1 Park7
Pcbp1 Pcbp4 Pcca Pck1 Pcsk7 Pdcd6 Pecr Pfdn5 Pgk1 Pip4k2c Pklr Pkp4 Plpp3 Plrg1 Popdc2 Ppp1ca Ppp1cb Ppp1r1a Ppp1r1b Ppp1r36 Ppp2cb Prodh1 Prr15 Psenen Psma2
Psmb4 Psmb7 Psmd2 Ptgds Pth2r Puf60 Pxmp4 Rad23b Ran Rbbp7 Rbis Rbm3 Rida Rims2 Rpl29 Rpl35a Rpl6 Rps10 Rps20 Rps5 Rps7-ps20 S100a1 Sar1b Scn1b Scoc
Scp2 Sdf2l1 Sdhd Selenop Septin4 Sert1 Shisa5 Slc13a2 Slc22a2 Slc38a2 Slc3a1 Slc4a4 Slc6a12 Slc6a18 Slc6a8 Slc9a3 Slco1a1 Smad5 Smim26 Snn Snw1 Snx2 Son Sostdc1 Spcs3
Spp1 Src Stard10 Stmp1 Stt3b Suclg1 Sult1a1 Tacr1 Taldo1 Tardbp Tbca Tceal8 Tff3 Tfrc Tgoln2 Thap4 Timm10 Timm17a Timm21 Tmed7 Tmem147 Tmem205 Tmem50b Tmx2 Tns1
Tomm20 Tprkb Tpt1 Trap1 Trappc2 Trappc5 Trappc6a Trpm7 Tsc22d3 Tsc22d4 Txn1 Ubl3 Ubqln1 Umod Uqcrh Usp2 Vdac2 Vdac3 Vegfa Vps72 Wfdc2 Wsb2 Ybx1 Zfand6 Zfp746
Zwint

Down-regulated or lower (274):
Zfp36, Sfrp2, Thnsl2, Rpl10a, Tbc1d10a, Igsf11, Tmem256, Eif2s3, Sephs1, Odc1, Psmc2, HIST1H4B, Cyp2e1, Rab29, Sf3b2, Xpo7, Jun, Slc22a18, Swi5, Fbxo7, Bckdhb, Spp2, Fahd1, Nipsnap1, Rbp1,
Prph, Acsl4, Retsat, Babam2, Tbce, Sat2, Unc50, S100a16, Ren, Exosc4, Cdipt, Haao, S100a13, RGD1565889, Kifc1, Cdc42, Cndp1, Bsg, Use1, Cd63, Rps19, Faap24, Ethe1, Akr7a3, H1f0,
Nit1, Thada, Pip4k2a, Alas2, Tmem252, Ppp1cc, Sod1, Ctsl, Flna, Hprt1, RGD1565157, LOC302085, Eif5, Dram2, Lactb2, Psph, Gadd45a, RGD1564906, Calm2, Gsta2, Nop53, Galnt11, Rheb, Fahd2a, Lamp1,
Rps3a, Mrps5, Cisd3, Me1, Pitpnb, Rpl12, Ube2v2, Eif2s2, Pdk2, Gucy1b2, Trim35, Tmem218, Stmn1, Slc22a12, Sparc, Atp5pb, Apoc1, Dnpep, Atp5mc2, Fmo1, Eln, Gstp1, Dao, Psma6, Cotl1,
Nudt14, Osgin1, Vim, Nr1h4, Emc10, Gclm, Nrep, Ephx2, Msmo1, Tubb4b, Rps15, Dusp3, Cul3, Papss1, Crtap, Psma4, Canx, Sdhb, Dph3, Hp1bp3, Pbld1, Ces1c, Rps17, Ccdc47, Cycs,
Pnrc1, Fxyd2, Mcee, Prxl2b, Atp6v1c1, Clns1a, Slc22a1, Mrpl17, Slc16a1, Nek7, Ncbp1, Zeb1, Tmpo, Jtb, Dusp7, Dpp7, Srsf5, Lrp2, Eef2, Fcgrt, Abhd17c, Gpat4, Abcb6, Laptm4b, RGD1561181,
Mrpl28, Guk1, Anxa1, Psat1, Ggh, Prdx2, Ube2b, Btf3, Stx7, Pdia3, Itm2c, Igfbp5, Diaph1, Rufy1, Btg2, Ldha, Enpep, Uap1l1, Tgm2, Nedd8, Hnrnpm, Ndrg1, Plac8, Crb3, Rpl32,
Ddc, Bri3, Acad8, Pgap6, Uqcrc2, Shmt2, Ndel1, Ap2m1, Depp1, Arl2bp, Khk, Acox1, Fbp1, Casr, Psme1, Nomo1, Slc29a3, Apcs, Rps6, Acadl, Mesd, Nt5e, Acaa1b, Tnfrsf9, Cbfb,
Mtarc2, Mxd4, Cdo1, Glmp, Tst, Cog2, Camk1, Ptpa, LOC103690178, Mrps7, Gstt3, Rab11a, Slc40a1, Pgam1, Manba, Txnip, Psmb3, Selenoh, Tagln2, Phb2, Ehd4, Alb, Usp5, Psma5, Cox19,
Pah, Prdx1, Wdr13, Serping1, Ntmt1, Slc25a45, Prodh2, Plekha1, Rhoc, S100a4, Glb1, Arpin, Emc3, Cdh1, Pttg1ip, Coprs, Slc37a4, Plpp2, Lamtor1, RT1-Da, Hexa, Htra1, Tmed9, Lias, Gatm,
Cwc27, Inmt, Sccpdh, Atrnl1, Nudt16l1, Atp5po, Rpsa, Rpl23, Triobp, Lmcd1, Slc25a3, Rin2, Hp, C18h18orf32, Rab17, Rnf10, Ndufb11, Hbs1l, Stradb, Macrod1, Tmem50a, Slc7a12, Apoe, Cltrn

Gene set: NN-Dimethylformamide-140 mg/kg in Saline-Rat-Kidney-0.25d
